Organism: Homo sapiens
Source: Harmonizome dataset LINCS L1000 CMAP Signatures of Differentially Expressed Genes for Small Molecules
Set type: small molecule perturbation
Association: gene-small molecule associations by differential expression of gene following small molecule perturbation
Measurement: gene expression by L1000 assay

Increased expression (65):
HLA-DQA1, TSPAN13, NEB, FADS2, PIK3C2A, ACSL3, SC5D, CALML3, HERPUD1, RPS4Y1, BCL11A, THBS2, DDIT3, HSPA13, HOPX, LDOC1, DHCR24, POU2AF1, BEX4, HMGCS1, 1060P11.3, COBLL1, JCHAIN, LDLR, IGKV4-1,
H1-2, MAN1A1, MZB1, SCD, TSPYL5, MSMO1, CCNG2, PDE2A, CYP51A1, LSS, FADS1, DDIT4, ARMCX1, CSTA, CD55, IGKC, ASNS, HMGCR, PDGFRL, PRELP, BTG2, DHCR7, CYP1B1, PCK2, IDI1,
XBP1, DNAJB9, IGHD, CDKN1B, LPIN1, NSDHL, HSPA6, EBP, PECAM1, SQLE, RBM3, DLK1, IGL, L1CAM, INSIG1

Decreased expression (12):
ANXA1, CDKN2A, CXCL8, GRWD1, HAS2, KLHL21, NQO1, PLAT, PTX3, SPINK1, TCN1, TEX10

Gene set: BRD-K95921201_-666_HT29_6.0_h_10.0_um
